Set: CPC015 A549 24H-suloctidil-10.0
Species: Homo sapiens
Database: Enrichr library LINCS L1000 Chem Pert
Set type: genes differentially expressed after treatment with a drug or compound
Resource: https://clue.io/

Up-regulated or higher (57):
IFT122, DNAJC9, NAXD, FOXG1, GUCY1B1, C5, ZNF839, BMP7, CA12, CYP2A7, DHRS12, LMO4, ZYX, CDHR1, ASMT, EP400, CFAP45, COL19A1, ARHGAP22, ZSCAN12, ABL1, BATF, ASPH, BMP15, ARHGAP35,
CACYBP, BHLHE40, DR1, ZPBP, CD80, STK10, NPC1, HDC, C1orf54, DHRS9, ATP6V0E1, CDK2, ASAP3, FICD, BHMT, SH3BP5, LSM14A, ARMC9, GHR, ARID3B, GNB5, SNCA, CHRDL1, CACNB2, PTK2B,
CBFA2T2, ADCY2, CLCNKB, DSG2, AAGAB, H3C11, DDB1

Down-regulated or lower (31):
TMCO1, CALU, AURKA, ABCG1, CCT8L2, SLC3A2, KAT8, PPIA, PPFIBP2, AVEN, PLEKHH3, RPL18, AMHR2, SUB1, ADCK2, PRL, RFPL2, MRPS16, B3GALT1, LSR, CCZ1, CNOT4, ATG9A, CORO1A, ATP5MJ,
PLXNA1, BMAL1, KCND3, PTMA, ZNF586, PKLR
